Organism: Homo sapiens
Source: Enrichr library LINCS L1000 Chem Pert
Set type: genes differentially expressed after treatment with a drug or compound
Resource: https://clue.io/

Up-regulated or higher (54):
CALU DCAF11 ITGA2B SLC2A6 CDC14B FOXG1 ERAL1 PRCP DPY19L2P2 APC2 CEP76 CETN1 ANK1 DPT TBKBP1 HNRNPA3 GHR PPP1R17 DFFB FAIM CCDC59 C19orf53 C11orf71 AASS CDC25B
APOA1 DNAJC4 TCP11L1 NKAPD1 ADH5 AKR1C3 ACVR1 KNOP1 COLGALT2 HADHA JUN EDDM3B NOX4 ZRSR2 CPD CPS1 MBNL1 SPAG7 ZC3H7B UTP25 PTK2B FLJ42627 GRN C6orf62 BRAP
PLCE1 EPS8L2 ZNF93 ABCA5

Down-regulated or lower (14):
MYL9, ALOX5AP, GTPBP8, BAD, DLEC1, FBXO11, LILRA5, ITFG2, SATB1, NPC1, OR10J1, PRAMEF11, NOX1, LARP1

Gene set: CPC009 VCAP 6H-BRD-K23149109-10.0
